Organism: Homo sapiens
Source: Enrichr library LINCS L1000 Chem Pert
Set type: genes differentially expressed after treatment with a drug or compound
Resource: https://clue.io/

Up-regulated or higher (284):
ABI2, ACBD3, ACO2, ADAMTS7, ADCYAP1, ADH5, ADRA1A, AHCYL2, AKAP8L, AKR7A2, ALDH3A1, ALG12, AMPH, ANO2, AOX1, AP2S1, APEH, APMAP, APOE, ARHGAP28, ARSD, ATP2B2, ATP5F1D, ATP5MJ, ATP8B2,
AURKA, BBX, BCL7C, BMAL1, BSPRY, C11orf71, C2CD2L, C5, C6orf62, CA4, CACNA1I, CALU, CAST, CCDC59, CCKBR, CCND2, CCR9, CD4, CD93, CDC14B, CEP104, CEP76, CFH, CLCNKB, COPS8,
COX7A2, COX7B, CRK, CTBP2, CXCL2, DCSTAMP, DDX31, DICER1, DLGAP2, DNAJB4, DNASE1L2, DOCK10, DPM2, DRG2, DTNA, DTNB, DVL1, DYRK2, ECPAS, EED, EFCAB11, EI24, EID1, ELAC2, ENDOU,
ENPP1, EPAS1, EPHX2, ESR1, FERMT2, FN1, FNBP1, FOXC2, FOXM1, GAPDH, GLYR1, GTF2E2, H2BC8, HAVCR1, HDAC6, HEMK1, HERC6, HLA-DRA, HOXB8, HSP90B1, HSPG2, HSPH1, HUNK, HUS1, IDS,
IFT20, IFT81, IGHM, IGHMBP2, IL12A, IL16, IL17RC, IMPG1, IMPG2, INSL6, INVS, IPO13, IPO7, ITCH, ITGA10, ITGA2B, ITGB3, ITGB4, ITM2B, ITPK1, ITPR2, ITSN1, JAK3, KCNA2, KCNA5,
KCND3, KCNF1, KCNQ2, KDM4A, KDM4C, KHDRBS1, KIAA0319L, KIF18B, KLHL26, KPNB1, KRT6A, LAMA1, LAMP2, LAP3, LDLRAP1, LHX1, LILRA2, LILRB3, LIMCH1, LMX1B, LOC100508797, LOC145678, LONP2, LOX, LRTM1,
LSM14A, MAB21L1, MACF1, MACO1, MAP2K2, MARCKS, MBNL1, MDN1, MEIS3P1, MELK, MLNR, MPP3, MPZL1, MRFAP1L1, MT1G, MTMR4, MTMR7, MTOR, NABP2, NBR1, NCR3, NFIB, NPAS1, NPAS2, NPEPL1,
NPHS1, NPHS2, NPM1, NPM3, NPRL3, NPTN, NPTX1, NPY, NR4A2, NR4A3, NREP, NRG1, NRIP3, NTRK2, ODR4, OGT, OR7A5, OTOF, OXSR1, P4HA2, PAGR1, PATJ, PBX1, PCGF1, PCM1,
PDCL, PEG3, PGGT1B, PHACTR1, PHGDH, PITPNM1, PKLR, PLCB3, PMEPA1, PPP1R14B, PRAMEF11, PRCP, PRPF18, PRX, PSG3, PTGES, PTK2B, PTMA, PTPRF, PUM3, PUS7L, RBFOX1, REEP4, REEP5, REG1CP,
RFC5, RIPK4, RNF19B, RNF34, RPA1, RPL23A, RREB1, SERPINB13, SMYD3, SOS2, SPIDR, SULT1E1, SUMO2, SUV39H1, SYNRG, SYT12, SYTL2, TADA3, TAF4, TAF6, TAOK2, TAPBPL, TBC1D1, TCF12, TCP10L3,
TCP11L1, TFAP2A, TGFB2, TGM2, THRA, TJAP1, TLL2, TM9SF1, TMEM106C, TMEM97, TNFRSF9, TNK2, TRIB3, TSFM, UBAP2L, UBE2C, UBQLN2, UTP14A, VAMP2, VAMP4, VEGFB, WASHC3, WFDC8, WNT7A, WSB2,
ZCCHC24, ZNF365, ZNF407, ZNF586, ZSCAN32, ZWILCH, ZWINT, ZXDB, ZXDC

Down-regulated or lower (183):
PLA2G15, CCN2, CTNND1, BIRC2, F3, DAAM2, ING1, HDGFL3, ADCY3, CHD7, KIF14, CHRNB1, HDAC2, CEACAM5, SLC75A1, DAXX, CADM1, BLMH, FGFR1, CCR10, CAPRIN2, BTF3, CYTL1, CORT, CDC34,
NIBAN1, ARHGEF16, PPP2R5D, CLDN18, ASAP3, CYP4B1, APOC4, ADSL, REX1BD, ACACB, SATB1, BAHD1, CMAHP, CAPN1, CA14, CHD9, ASGR2, CACTIN, DBH, NR1H2, POP4, NFKB2, FASTKD2, DSCR4, XBP1,
CISD1, APC2, CIB2, CARD10, NALF2, GAPDH, CPS1-IT1, FTSJ1, GALR3, CTTN, EPS8L2, MAPKAPK2, GNG11, BNIP3L, LIPA, LBR, EIF3M, CEBPD, ALDH7A1, CYB5R4, GAB2, PGGHG, NOP14-AS1, AP3D1, UBE2J1,
ADAM20, DHX9, ADCY2, TSPAN3, HS3ST1, FDPS, DHRS2, BABAM2, ATP6V1D, GRB10, RECK, CSH1, CENPN, HK3, FIP1L1, JMJD6, ACACA, BUB1, ARNT2, GUK1, APBB2, FXR1, PVRIG, ELOVL6, FAM163A,
CACNB1, CSNK2A1, DDX3X, DACH1, XPO7, CEP83, EXOC7, NFIL3, ABCD4, NUS1P3, CSPG4, MEF2C, CBS, DNAH3, CYP2A6, HSD17B12, RPP38, KDSR, IARS2, APOL1, WIPI1, UFM1, CENPM, ALPK3, NUP133,
TMCO1, BCAT1, ATXN7L1, CALM3, CENPS, ABCE1, PTGS1, USP14, ATP9A, APC, ATP8A1, AKAP1, CPS1, ARPP19, EVA1B, PSMD9, BBIP1, ARID5B, BID, C9, CLEC4M, DNM3, HEBP1, CD7, AGK,
TXNL4B, ALDH3B1, SESN1, CROCC, GADD45B, TP53BP1, FBXO11, INF2, EPX, EGOT, AGBL2, PGRMC1, WDR26, ABCA12, DCK, BRCA2, MIR9-1HG, DPP3, MBNL1, DLK2, ATF4, PHKG2, FAIM, CD1E, CUL4A,
MPC1, HAND2, CD40, CCL18, CEP97, RAP1GAP, C14orf93, FLT1

Gene list: CPC006 HA1E 24H-piplartine-10.0
